Organism: Homo sapiens
Source: Harmonizome dataset LINCS L1000 CMAP CRISPR Knockout Consensus Signatures
Set type: gene perturbation
Association: gene-gene associations by differential expression of gene A following perturbation of gene B
Measurement: gene expression by L1000 assay

Increased expression (249):
DNAJA3, S100A8, CHI3L1, TLCD3A, SCGB2A2, CA2, S100A9, KIF20A, APOD, NFIB, ENPP1, MYO5C, SCGB1D2, TGFBR3, KRT14, UBE3C, CXCR4, CCL8, RAPSN, SPEN, ELANE, ERBB2, SORL1, SLC38A1, SELL,
EIF5B, KIF14, AQP1, PMP22, PPL, PLK1, GAL, KRT17, MAP7, PUF60, COQ8A, LRIG1, PLXND1, KCNN4, SERPINB5, IMPA2, LTF, EMP2, DCLK1, TFAP2C, FABP4, SMC1A, STEAP3, TPSAB1, SLC26A2,
CAD, SKIC8, EIF4G1, KRAS, NIT1, TMEM70, CLU, TENT4A, DNM1L, CST3, NAA15, LMO3, CRK, USP7, SPINK2, ACSL1, TXNDC9, GPAA1, CYB5A, TMT1A, MEF2C, CCL19, HMG20B, ELF5, TENT5A,
ICMT, CDK2AP1, MAN2A1, PIGG, BRD4, HELLS, PADI2, PRPF8, STIP1, SPHK1, PBX1, SCRG1, ARNT2, LMNB1, SLC1A3, CLC, TFRC, ELOVL5, SFPQ, SELENOP, RXYLT1, GLG1, E2F2, DAPK1, ITGB4,
CDCA3, PON3, MKNK1, LPCAT1, SCGN, RUFY3, LOC283683, MT1M, ASPM, DEPDC1, PCCB, KLK5, RBM14, MCM3, KANK1, ERG, DDX21, SYNM, HNRNPM, COL4A2, PFAS, GRB14, SUB1, ZBTB35, KIF23,
MFAP5, TMX1, MAEA, FJX1, ANPEP, GRN, GTSE1, ATAD2, MCM10, C1orf115, BUB1, ACD, APLP2, AGPAT5, MEN1, CCL2, DTX4, CD163, HNRNPAB, CPSF6, CCT5, EN1, AZU1, SGCG, DHCR7,
SKP2, KRT7, TOX3, CP, STARD7, ASPH, SERTAD2, CHN1, OIP5, SNRNP200, LMNB2, MRTFB, DHX15, CTSG, ITGA6, KAZN, TSPO, LGALS13, ACTN1, FGFR1, EIF1AX, CYC1, CHSY1, RNF115, CD40,
HTRA2, ENPP2, TBC1D9B, ZNF512B, INSR, CCNB2, CCP110, PDHX, ACKR1, ACAD8, PYGL, ANOS1, CBX6, TNC, ASF1B, PIP, ATP2A3, RNASE2, HNMT, TIMM9, HSD17B2, USP21, TRIM44, ACTN4, CELF1,
MMP9, CCR7, MFHAS1, FOXM1, NCAPH, HSPA4L, DHCR24, ZZEF1, PPFIA1, MTCL1, EPB41L4B, NNT, ENO1, GRAMD2B, ADORA2B, KIF18B, NCOA3, HMMR, OBSL1, PCDH9, EFHD1, TBC1D4, LRP5, SOX9, SELP,
NOP14, SCARA3, IRX5, CBFA2T3, ZBTB18, CHEK1, TGFBI, SLC29A1, FAM169A, TUBB6, WDR1, PHLPP2, NDC80, GEMIN4, AQP8, COMT, PPARG, ADRB2, MARCHF3, PLA2G4C, MUC5B, DESI1, FDPS, YWHAE

Decreased expression (248):
RCBTB2, CXCL8, MDK, RGS1, ARID4A, IFITM1, GULP1, RB1, RPS4Y1, IFI27, CHP1, CCL20, IGF2BP3, TGIF1, KCNJ16, SNHG32, MEIS1, LPAR6, H2AC6, COG7, GALC, VEGFA, TSPAN8, LAMP5, FRMD4B,
MAF, RGS4, PHLDA1, LRRC17, SERPINB2, CDH2, DEFB1, LCN2, THBS2, DDIT3, CES1, RARRES2, MSMB, CLEC7A, SLC2A3, ACP3, INHBA, CHAC1, CYTIP, VCAN, CDH1, YPEL5, STC1, KRT19, VNN1,
ANXA2, AEBP1, LGALS3BP, COL5A2, P2RX5, TNFAIP3, SPARC, BLNK, CD74, ARMCX1, MMP11, ITGA4, LBH, LRRN3, CYBA, SLC16A4, PNMA8A, RFK, PITX1, DIO1, INPP4B, HTR2B, CREM, ATF3, MAL,
CXCL3, H1-2, CXCL2, SERPINB6, WIPF1, MEIS2, CXCL1, NR4A1, ALDH3B1, EVI2A, MECOM, TFPI2, NPIPB3, ELF3, ACTA2, IFITM3, CNTN1, SIGIRR, CD81, APOBEC3G, ALDH1A3, WFDC2, HLA-DRB1, ISG20, MXRA7,
H2BC5, ASPN, ECM1, HSPA2, IGFBP5, FOSL2, SLC44A4, LILRA2, HTATIP2, C5AR1, LGALS1, GADD45A, TRIB2, HACD3, MLF1, GATA6, MAGEA3, MUC5AC, ANKMY2, NIBAN1, JUP, TMC5, PRAME, SPINT2, TBX2,
DKK3, DHRS9, MXI1, F2RL1, OAS1, TLR4, SEMA3A, FNBP1L, ISG15, PELI2, NSDHL, ITGAM, LPXN, SERPINB1, MOSPD1, CDKN1A, OLFML3, SORD, NEBL, DACH1, REG1A, KRT13, EYA2, DUSP1, DMAC2L,
EGFL6, GPR65, NDN, POSTN, ERAP2, RHOBTB1, EPS8L1, HLA-DPA1, GABARAPL1, HERC6, CFI, CTH, IFIT1, BEX4, GNAS, STEAP1, NBL1, ARHGAP15, S100A11, IFT20, PARP8, TJP3, CETN2, TSPAN1, GYPC,
NR4A3, ADCY7, ME1, NMRK1, CCNB1IP1, MX1, PYCARD, KCNQ1, TNNT1, NAV3, S100A10, SLC35D2, ATP6V1F, IRF7, FTH1, ELK3, RELN, BPGM, UPP1, GREM1, BDH2, CHN2, CST1, TBPL1, DNAJB9,
ACP5, SALL1, MSRB2, IVNS1ABP, WLS, ST3GAL5, PHLDA2, VPREB1, NUSAP1, WNT5A, NME5, SP100, PIK3IP1, SIK1, PPP1R15A, RNF125, HGF, C3AR1, SAMSN1, IFI16, POLDIP2, PTGER2, CLDN7, ERBB4, ITM2C,
PDGFRA, EPCAM, UCHL1, IL6ST, BUD31, ALDH3A1, SAMD9, MUC13, PTHLH, GPX3, CNN1, GARS1, PCOLCE, GATAD1, CIB1, NELL1, SULT1C2, KCNK12, USP3, IFI44, COA3, FYB1, COL11A1

Set: GPER1
Link: https://ncbi.nlm.nih.gov/gene/2852
